Organism: Rattus norvegicus
Source: Enrichr library DrugMatrix
Set type: genes differentially expressed in rat or human cells and tissues after a compound
Resource: https://ntp.niehs.nih.gov/drugmatrix/

Up-regulated or higher (313):
Ackr3, Acp5, Acta2, Adgre5, Adora1, Adss2, Aif1, Akr1a1, Anapc11, Ap2m1, Apoe, Arap1, Arhgap45, Arhgdib, Arhgef18, Arhgef3, Arid2, Arpc1b, Atg16l1, Atp13a1, Atp5f1d, Bcr, Bin1, Bloc1s2, Bms1,
Bsg, Btf3, Btg2, C1h11orf98, C1qa, C1qb, C1qc, Calm2, Capg, Cbll1, Cc2d1b, Ccl5, Cd37, Cd63, Cdh1, Cdv3l1, Cebpd, Chd3, Chkb, Cib1, Clec4a3, Clic2, Clic5, Clk4, Cln6,
Clu, Cmtr1, Cnp, Cnpy3, Coa5, Copb2, Cops9, Coro1b, Cotl1, Cox7a2l, Crebbp, Crtc2, Csrp1, Cstb, Ctss, Ctsz, Cuta, Cxcl10, Cxcl12, Cxcl9, Cyb561a3, Cybc1, Ddx39a, Degs1, Dennd4b,
Dnase1l3, Dock8, Dpp7, Dynll1, Edf1, Eef1g, Eif2s1, Eif3g, Eln, Erp29, Eva1b, Fam120a, Fbl, Fbln5, Fcgr3a, Fcmr, Fermt3, Flna, Fmnl1, Fnbp4, G0s2, Git2, Gja1, Glb1, Gnb1,
Gpnmb, Gpx3, Gsta2, Gstp1, H2az2, Hal, Hexa, Hip1r, Hmgb2, Hmox1, Hnrnpa1, Hnrnpm, Hspa5, Hspa8, Htra1, Ibsp, Ier2, Il16, Il2rg, Isy1, Itgb2, Jak3, Jtb, Jup, Katnbl1,
Kcna2, Kcnn2, Kcnn4, Kmt2b, Lamp1, Lamtor2, Lamtor4, Laptm5, Lck, Ldha, Ldhb, Lgals3bp, Limd2, Lmcd1, LOC100910973, LOC641523, LOC685020, Lrba, Lrg1, Lrp1, Lsp1, Ltbp4, Ly86, Map4k2, Marcksl1,
Mast3, Mbd3, Mcpt1, Med15, Mfge8, Mrfap1, Mrpl17, Mrps5, Msl2, Mtarc2, Mvd, Myo1g, Nap1l4, Ndufa3, Ndufa5, Ndufb8, Nek7, Ngdn, Nisch, Nkg7, Notch1, Notch2, Npc2, Nr1h3, Nsa2,
Orm1, Osbpl9, Pan3, Pcolce, Pdia3, Per1, Pgam1, Pgap6, Pgghg, Pik3cd, Pitpnm1, Pklr, Plaat3, Plac8, Plcg2, Plec, Pola2, Pold4, Ppan, Ppp1ca, Ppp1cc, Ppp1r18, Ppp3ca, Prdx1, Prex1,
Prkd2, Prkd3, Psma4, Psma6, Psmb10, Psmb3, Psmb7, Psmb9, Psmc4, Psmd13, Psmd4, Psme1, Ptp4a3, Ptpa, Ptpn18, Ptprj, Pttg1ip, Puf60, Rab11b, Rab29, Rab4b, Rack1, Rarres2, Rasa3, Rasgrp2,
Rbbp7, Rela, Rere, Rhog, Rpl12, Rpl21, Rpl29, Rpl32, Rpl39, Rps10, Rps11, Rps17, Rps20, Rps3a, Rps6, Rsad2, RT1-Da, S100a4, Samd9, Scamp4, Sdhb, Septin1, Septin4, Septin9, Serping1,
Sft2d1, Shisa5, Sik1, Slc12a7, Slc35b2, Slc40a1, Slpi, Smad5, Smap2, Snn, Snx5, Sp110, Sp140, Sparc, Srp68, Srsf3, Srsf5, Stk10, Stt3b, Sub1, Swi5, Syk, Taldo1, Tbc1d2b, Tbca,
Tcof1, Tle5, Tmbim6, Tmcc2, Tmem131l, Tmem176a, Tmem223, Tmub1, Tnip1, Tpt1, Trappc6a, Trim28, Triobp, Trrap, Tsc22d1, Tsc22d3, Ttc1, Txnip, Tyrobp, Ucp2, Unc45a, Unc93b1, Usp38, Vim, Wbp2,
Wdr1, Wdr12, Wdr83os, Yipf1, Ypel3, Ythdf1, Zc3h7a, Zfp219, Zfp36, Zfp36l1, Zfp36l2, Zmiz2, Zup1

Down-regulated or lower (287):
Abcb10 Abhd8 Acaa2 Acd Acyp1 Adora3 Adra1b Adsl Auh Akap4 Alas2 Alox15 Amy2-ps2 Ankmy2 Ankrd13c Anp32e Araf Arf4 Arl8b Asic3 Asxl1 Atp2b1 Atp5f1a Atp5mc3 Atp5pb
B3GNT1 Baat Banf1 Bcas2 Bkgd Bpgm Bri3 Bst1 Btbd10 Bzw2 C1h19orf12 C1h9orf40 Ca2 Capn15 Cblb Ccl6 Ccna2 Ccnt2 Ccz1 Cd36 Cd44 Cd48 Cd53 Cd74 Cdc42
Cdca4 Cdk1 Cdkn2c Cela1 Cenpt Cept1 Cfl1 Chd4 Chst10 Ciao2b Clcn1 Clps Clta Cmpk1 Cnot10 Cpa1 Cpb1 Cpeb4 Creg1 Creld2 Ctrl Ctsf Cxxc5 Cyb5a Dab2ip
Dapk1 Ddx24 Ddx42 Ddx6 Dennd5a Dhrs11 Dnajc9 Dstn Dusp2 Dusp7 Dync1i2 Ece1 Eef1b2 Eef1e1 Eif4e2 Eif5b-ps1 ELA2 Emb Ewsr1 Faap24 Fam174a Fbxo7 Fcgrt Fcna Fech
Foxa3 Fth1 Gadd45a Gatad2b Gclm Gda Gdi2 Ggh Ghdc Glcci1 Gldc Glod5 Glul Gmfg Gp2 Gypc Haus4 Hbs1l HIAT1 Hmbs Hmga2 Hmgb1 Hnrnpk Hprt1 Hrg
Hsbp1 Hspe1 Impact Incenp Inhbe Irf2bpl Isca1 Itgb1 Ivns1abp Jagn1 Jchain Kel Pnp Kmt2c Krcc1 Kti12 Lcp1 LOC120102456 LOC366772 LOC685548 LOC690109 Lsm5 Maf Mag Mgat3
Mgp Mki67 Mkrn1 Mmp14 Mmp2 Mrps7 Msl1 Mta2 Mthfd2 Mtmr2 Mtus1 Mxd4 Nfe2 Nlgn2 Nme2 Nop58 Nptxr Nrep Nsmaf Nufip1 Nup93 Nxt1 Pabir1 Pacc1 Papola
Papss1 Pcbp1 Pcmtd2 Pcsk7 Pcyt1a Pecr Pgk1 Phb2 Pkd2 Pla2g1b Pld2 Pon2 Popdc2 Ppp1cb Ppp4r3a Prdx2 Prkar2a Prph Prps1 Prpsap2 Psma1 Ptcd3 Ptpn11 Ptpn6 Ptpn7
Ptprc Pts Qki Rab5if Rab8b Racgap1 Rbm3 RGD1561181 Rilpl2 Rmnd5a Rnf10 Rnpc3 Rpl10a Rpl6 Rpp14 Rps19 Rps7-ps20 Rps8 Rrp7a Sars1 Scn4a Sdf2l1 Sec11a Selenof Selenop
Selenow Septin5 Serpini2 Sert1 Sf3b3 Sgta Shmt2 Slc4a1 Slc7a12 Slc7a9 Smox Sms Snrnp27 Snrpel1 Snw1 Snx3 Sptbn1 Ssr2 Stard7 Stmn1 Stmp1 Stradb Sycn Tacr1 Tagln2
Tcf7 Tcp1 Tcp11l2 Tfrc Thada Tln1 Tln2 Tmed10 Tmed2 Tmem14c Tnf Tns1 Top1 Trim27 Trim5 Tsc22d4 Tspan3 Ttyh3 Ube2b Uqcrh Urod Use1 Usp2 Vapb Vdac3
Vegfa Vipr1 Vps51 Xab2 Ybx3 Ypel4 Zc3h15-ps3 Zcchc7 Zdhhc20 Zfc3h1 Zfp638 Zmat2

Gene set: Acyclovir-980 mg/kg in Saline-Rat-Spleen-5d
